Set: Reductomirs Nrf2-Dependent Micrornas Post-Transcriptional GSE120087 1
Species: Mus musculus
Database: Enrichr library RNAseq Automatic GEO Signatures Mouse
Study: GSE120087
Set type: genes differentially expressed between conditions of a GEO RNA-seq study

Up-regulated or higher (250):
4921539E11Rik, 4930555G01Rik, 5830417I10Rik, Abca4, Abhd4, Abi1, Acox2, Adam23, Akip1, Anxa7, Ar, Arsb, Asic2, Atp1b4, Atp5if1, Atp8a2, Atp9a, Atxn10, Bace1, Bag2, Bambi, Bcl2, Bend6, Bin1, Blvrb,
Brinp3, Cacna2d3, Cadps, Casp12, Cbr3, Ccdc88a, Ccer2, CCL21C, Cdk6, Cdk7, Cdkl2, Cds2, Cela1, Cfap144, Cfap300, Cfl2, Cgref1, Chchd4, Chm, Chn1, Chpf2, Cited1, Clic4, Cmah, Cmas,
Cnbd1, Cntrl, Col4a5, Copg2, Cyb5a, Cyb5r3, Degs1, Dhx32, Dmpk, Dnttip2, Drc8, Dusp18, Eaf2, Eef1a1, Elmod1, Epdr1, Ephx1, Esd, Faxc, Fbn2, Fgfr1op2, Fgfrl1, Gabra4, Gabrg2, Gask1b,
Gbe1, Gclm, Gga2, Ggt5, Gm10409, Gm14296, Gm14326, Gm15143, Gm15459, Gm2427, Gm26991, Gm3020, Gm3029, Gm3194, Gm3383, Gm3453, Gm3512, Gm3629, Gm3636, Gm3642, Gm4631, Gm5526, Gm5537, Gm5797, Gm5900,
Gm6337, Gpr83, Gss, Gsta1, Gsta2, Gsta3, Gsta4, Gsta5, Gstm1, Gstm2, Gstm4, Gsr, H2-T22, Hacd4, Heph, Hsf3, Htatip2, Iah1, Dap, Igfbp5, Ighm, Igtp, Ikbkg, Il13ra1, Il18bp,
Inpp5b, Itih5, Kcnab1, Kcnab3, Kcnip2, Kif16b, Kif1a, Kif21a, Kif2a, Lad1, Lix1, Lrp13, Lrrcc1, Macrod2, Maged2, Map1a, Map1b, Map3k7, Map7d2, Mapk10, Mapk9, Mapre3, Mblac2, Mfsd6, Mllt11,
Mmp10, Myadml2, Myl4, Myoc, Nav2, Ndrg4, Ndufaf5, Nell2, Nmrk2, Nppa, Nqo1, Olfm1, P2rx6, Paics, Pak6, Pam, Panx1, Panx2, Parvb, Pcx, Pdlim7, Pgd, Pgm5, Phka1, Phkb,
Phospho1, Pir, Pla2g12a, Pla2g7, Plb1, Plg, Polr3g, Polr3k, Ppa1, Ppfibp1, Ppp6r1, Prkab2, Prkcq, Prob1, Procr, Psg16, Psma5, Ptchd1, Ptgr1, Pum3, Pxylp1, Ralgps1, Rexo2, Rgma, Rhpn2,
Rpl3, Rps3a2, Rras2, Rtn4, Rwdd1, Samt1c, Sbp, Sdcbp, Selenow, Sema3c, Serpina3d-ps, Serpinb6a, Sgcd, Sh3bp2, Sirpa, Skint7, Slc43a2, Slc6a8, Sorl1, Spr, Srpx2, Srxn1, Star, Stbd1, Strn,
Synm, Sytl4, Taldo1, Tbcd, Tbcel, Tbx15, Tchhl1, Tekt5, Tg, Tmem43, Trim35, Trim37, Tspan17, Tspan5, Ttll7, Tuba1c, Txnrd1, Ube2f, Uqcc3, Usp20, Wdpcp, Ypel5, Zdhhc9, Zfp385b, Zfp966

Down-regulated or lower (250):
Gm12435 Nkain1 Apbb1 Gm11407 Palmd Gpt Tmem50b Cpeb4 Gm5931 Max Slc36a2 Kcnc3 Tmem150c Prkab1 Lrrc8c Ltbp1 Lrg1 Pkia Sec63 Mfn1 Ybx3 P4ha2 Adra1a Shank3 Gfra4
Cdk18 Acsl6 Ca2 Fgf2 Mettl14 Rapgef2 Dtnbp1 Cep85l Mylk4 Ssr2 R3hdm1 Tcea3 Slc38a3 Igsf1 Adgrf5 Sh2d4a Art3 Ptprg Plxnd1 Phyhd1 Dct Rps16-ps2 Mrps35 Vamp5 Snrk
Prune2 Sgk1 Fitm1 Hk2 Errfi1 Dock6 Vegfa Clu Ces1d Smco1 Lama5 Gm14176 Mapk1ip1 Tbc1d16 Sptb Fnbp1l Cox7a1 Arap3 C3 Ung Kdm4a Lrpprc Art4 Psme1 Adcy8
Mrps21 Slc25a35 Lpl Epas1 Mapk4 Camk2b Ell2 Egln1 Cep128 Hr Cnot1 Htra1 Cdkn1a Klf9 Aldob Pdk2 Scn4a Trim7 Icam1 Gpd1 Furin Tnni3 Ankrd52 Lifr Fndc5
Pik3r1 Cacna2d1 mt-Nd5 Hand2 Map7 Plbd1 Cdh13 Ank Isoc2a Ip6k3 Efnb3 Fah Slc25a28 Mpv17 Cox6a2 Eno3 Hadha Agtpbp1 Cobll1 Bckdhb Coq10a Coq10b Sik3 Fkbp4 Tcim
Macroh2a1 Rgs5 Limch1 Ca4 Slc44a2 Kmt5a Trim68 Fblim1 Gatad2b Whrn Plod2 Cnn3 Polr1a Fgf16 Rpl3l Magix Etfb Aldh5a1 Tmem63b Lpin1 Trip10 Flt4 Sh3glb1 Med12l Atp5mk
Plxnb1 Ndufv3 Abca1 Cadm4 Gm7694 Mavs Canx St3gal1 Peli2 Rangrf Cyfip2 Amot Timp4 Acot13 Apln Flt1 Pla2g5 Acy3 Mmp15 Gstk1 Epb41l3 Fads3 Dlc1 Wfdc1 Adcy1
Ablim1 Zfp358 Fry Macrod1 Tbx3 Tst Alpl Lnx2 Ptp4a3 Aqp4 Fermt2 Ncor2 Ly6c1 Epha4 Herpud1 Robo4 Asb14 Atp8a1 Trabd2b Pdzrn3 Polq Myo5b Pcyt2 Gpt2 Gpc4
mt-Nd6 Cyth1 Tinagl1 Hspa8 Nfkbia Rgs6 Cmya5 Lrp5 Mdga1 Bsg Clasp1 Rgcc Pparg Ccl21f Rilpl1 2310061I04Rik Hsd17b10 Tmem258 Ppara P2ry1 Kcnq4 S1pr1 Myrf H2bc21 Rnf114
Lrrc15 C1ra Strip2 Got1 H2ac25 Plekhm2 Plin3 Armh4 Fzd4 Tnfaip8 Inka2 Adam11 Angpt1 Taf4 Adipor2 Papss2 Plce1 Myot Sbk2 Map4k4 Phf20l1 Wnk2 Kcnj5 Dnajb9 Atp1b2
